# CRCGN011_HEPG2_24H:E13

Organism: Homo sapiens
Source: Harmonizome dataset Carcinogenome Chemical Perturbation Carcinogenicity Signatures
Set type: small molecule perturbation
Association: gene-small molecule perturbation associations by differential expression of gene following small molecule perturbation
Measurement: gene expression by L1000 assay

hydrazine sulfate 40.0 um perturbation at 24 h in HEPG2 (Carcinogenome)

Increased expression (29):
PPARG, PPP1R13B, ABCC5, SNAP25, DYRK3, CSK, UBQLN2, ABHD6, LSR, CXCL2, SLC27A3, KIF5C, NFATC4, IKBKE, GATA3, ZNF589, POLE2, RAI14, NEFL, AK5, CHEK2, CHN1, PIGN, MAGT1, GATA2,
PLEKHA2, GALNT11, GREB1L, SLC17A6

Decreased expression (21):
LDHD, THAP11, PKIG, TIMM9, LAP3, ITGAE, CCNB2, DNTTIP2, MAPK13, GNA11, NRIP1, PCNA, TLCD3A, OXA1L, PLEKHJ1, HEATR1, AZGP1, FOS, SCARA3, CASZ1, MVP
